atractyloside-3435
Homo sapiens, Harmonizome dataset CMAP Signatures of Differentially Expressed Genes for Small Molecules

Set type: small molecule perturbation
Association: gene-small molecule associations by differential expression of gene following small molecule perturbation
Measurement: gene expression by microarray

Increased expression (100):
H2AX, FHL1, ELAC2, TTLL1, ESRRA, DEAF1, EML2, UTP18, MBD1, PCYT2, TUBA3C, MAFF, ITFG2, COL5A1, IFNA14, SMARCA2, HSPG2, TSC22D4, ZNF37BP, ZBTB48, HSD17B1, SOX15, CD40, PPP2R3A, TAOK3,
PPFIA3, ELL, APBB2, PTPN11, MLLT10, SYNC, THNSL2, MYL5, DDIT3, WAS, BAZ2A, MT1E, TREM1, THBS1, VEGFA, CD83, ITGB4, HOXB2, HMGN5, CTIF, ALS2CL, SCAND2P, DCAF8, TRA2A, HIVEP2,
CDH6, FLOT2, MET, PLCB3, PCDHB13, TMEM259, AQP3, DAPK3, KRT19P2, SIVA1, IQCE, SH2D3A, CRIP1, SFI1, TAF6L, ZKSCAN1, ZFHX2, ZNF444, EFNA3, CTNNBIP1, UBE3A, FGF22, SIRT5, KCNJ3, HBS1L,
FKBP5, SYNE3, TBC1D17, POLM, VWA5A, ALPK1, RPS28, CTDSPL, DTNA, CPED1, CLCN7, EPOR, BTRC, LZTS3, ERN2, LOC647070, SSPN, ATP11A, ZMYM2, LAMB4, CCHCR1, MED16, GSDMB, GPNMB, KLHL25

Decreased expression (99):
TRAPPC14 ACADSB GIT1 C21orf91 FKBP14 CCNE1 SPATA2L SMU1 NDE1 BFSP1 OGFRL1 POLR1HASP IMPACT MINDY1 TH ATG16L1 PLD2 NFE2L3 KREMEN2 UNC13B CPPED1 IKZF5 FBRS LSM14B DGKE
SOX12 GINS4 PTDSS2 BICRA DVL1 CCT6B MMP15 SPSB3 TRABD KIF16B SLC9A1 RANBP17 CLDN15 TMEM62 ZNF862 ZNF516 CIC WDR76 SEMA4A RBL1 DAPP1 EDEM1 AKIP1 LRCH3 ZNF692
SPHK1 LOC202181 INPP5B TRIM66 IP6K1 PKD2 ZNF652 HIRA ZNF532 CEBPA TIMM50 FBXW12 EIF5A2 CCDC9 CAMTA1 CEP97 B3GALT4 PDK1 ABHD18 IGSF1 VEGFC GUSBP3 WDR25 ZNF219 ZNF606
DCAF17 MGC12488 SLC16A2 FKBP1B TPCN1 ANKRD26 ANKRD36 CNP BEX4 GBF1 SHARPIN HMOX1 TRPM4 PEX26 MAP3K2 PRRG2 DCAF13 KDM7A ERCC4 FURIN ZNHIT2 MAGI1 ACTR3B IRF6
